CPC006 MCF7 6H-curcubitacin i-10.0
Homo sapiens, Enrichr library LINCS L1000 Chem Pert

Set type: genes differentially expressed after treatment with a drug or compound
Resource: https://clue.io/

Up-regulated or higher (153):
AASS, ACTG1, ACTL7B, ACTL8, ADAM8, ADCYAP1, ADGRL4, ADH5, ADRA2A, AGK, ANGPTL2, ANP32A, AP2S1, APBB1, APOE, ARF3, ARHGEF3, ARID1A, ASB4, ASRGL1, ATP2B3, BAG4, BAHCC1, BAIAP2, BAP1,
BCAN, BCLAF1, BDKRB2, BNC2, BOP1, C11ORF48, C11orf71, C2CD5, CA14, CACNG4, CACNG5, CALU, CBLL1, CCDC59, CCL18, CCL25, CCR9, CD244, CD40, CDC40, CDC42EP1, CDH3, CDHR1, CDK13, CEP76,
CFH, CGGBP1, CHD8, CHRNA4, CHRNA9, CHRNG, CNPY4, COL8A2, COPZ2, COX16, CPD, CRCP, CRHR1, CROCC, CSNK1G1, CUL9, CYB561, CYLD, DCAF10, DHRS7, DPM2, DYRK2, EI24, EIF5B, ELAC2,
ELAVL1, EPB41L2, ERAP1, ERLIN1, ESR1, FAM149B1, FBXL12, FBXO9, FER, FGF5, FOXC2, FOXF1, GAA, GABRB3, GAPDH, GET3, GHITM, GNL3L, GPR22, GREM2, GRN, H2BC4, HDGFL3, HEMK1, HLF,
HNF4G, HNRNPM, HOMER2, HOXA1, HRC, HSD17B11, INKA2, ITGB2, ITPR1, JPT2, JUN, KIRREL1, LAMP5, LAP3, LGI1, MAIP1, MVB12B, NOX4, NR3C1, ODR4, P4HA2, PAX4, PIGB, PKP3, PLCE1,
PPP1CC, PRCP, PTK2B, RAD50, REEP5, RELB, SH3BP5, SLC27A3, SMNDC1, SORBS3, SQOR, SYK, SYNGR3, SZRD1, TAF1A, TANK, TBC1D1, TCERG1, TLCD3A, TMCO1, TRIB3, TRIM13, TSKU, UBE2C, UBQLN2,
UGCG, UTP14A, XPNPEP1

Down-regulated or lower (81):
ABHD5, ACAA1, AFF1, AGGF1, ALDH1A2, ALDH9A1, ALDOA, ALDOC, ANK2, ANO10, ANPEP, ARID1A, ARRB2, ASGR1, ASMT, ATIC, ATP2A3, ATP6V1D, BABAM2, BCL6, BZW1, CALD1, CALM1, CALR, CASK,
CASP10, CD164, CD3G, CD4, CDK16, CENPC, CHST3, CLEC1B, CLOCK, CLTCL1, COPB2, COPS8, CRISP3, CRK, CSTF1, CTNNA1, CUL4B, DDX27, DLGAP1, DSP, DTNA, EED, EID1, ELK4, ETF1,
FAHD2A, FEZ2, FKBP1B, GADD45A, GNPAT, H2AC6, IFT81, IL27RA, ISG20L2, ITGB4, JMJD7, KAZALD1, MCOLN1, MSH6, MTCL1, NALF2, NOTCH1, NRIP3, NRSN2, NRTN, PRMT8, PSMD4, RABEPK, RETREG2, RNF19A,
RPL39L, TALDO1, TAX1BP1, TDRD3, TMEM97, TUBB6
